CPC006 H1299 6H-ingenol 3, 20-dibenzoate-10.0
Homo sapiens, Enrichr library LINCS L1000 Chem Pert

Set type: genes differentially expressed after treatment with a drug or compound
Resource: https://clue.io/

Up-regulated or higher (113):
ZSCAN18 HNRNPAB ZSCAN2 CRY2 TANC2 DGKE UGGT1 PHKB ARID4B QTGAL APOE ADAM19 ZPBP ZSCAN12 CENPS ADAM11 CAV1 PTK2B FBXO9 LEPR CARMIL1 ERAP1 TALDO1 NRF1 CNMD
CLDN7 SYNGR3 NIPSNAP1 LAP3 NUP62 PPP2R5B RPL18 ALPK1 ATXN2L RAB3GAP1 FOXI1 CHMP1B AGO2 KCNMA1 EHMT1 MCM3 GCAT DBP ZWILCH ZNF329 BCL2L10 CNPY2 ARID1A DHRS7 TNPO2
ATP6V0E1 RAP1GAP CAB39 GTF2H2B CHRNG ZFP36 LDAH GBX2 ZNF839 ZSCAN5A HEMK1 GPC1 AKR1B1 PTGES BZW1 APEH ABCB6 DMD ZNF93 MAMLD1 CLN8 PGAM1 POLR1HASP PTPN22 CERS4
MSX1 ZRSR2 IFNA2 CIB2 CACNA1A IL15 CACNG4 CA4 CCND1 ZYX HSPA8 JPT2 COIL ZNF148 ATP2C1 ZP2 ZNRF4 ALOX5AP LSM14A BCL6 DCTN5 CCR9 CD244 SMNDC1 B4GALT4
ZSWIM1 ZWINT CACNG5 CASP1 ZNHIT1 CCDC6 BPESC1 MLN DCUN1D4 ATXN10 ZNF84 HDAC6 NPRL3

Down-regulated or lower (53):
- ACOX1 (acyl-CoA oxidase 1)
- ADCK2 (aarF domain containing kinase 2)
- ADGRE5 (adhesion G protein-coupled receptor E5)
- ADSL (adenylosuccinate lyase)
- ALDH18A1 (aldehyde dehydrogenase 18 family member A1)
- AMOT (angiomotin)
- APLNR (apelin receptor)
- ARHGAP25 (Rho GTPase activating protein 25)
- ASGR2 (asialoglycoprotein receptor 2)
- ATP5PF (ATP synthase peripheral stalk subunit F6)
- ATXN1 (ataxin 1)
- BCL7C (BAF chromatin remodeling complex subunit BCL7C)
- CAPRIN1 (cell cycle associated protein 1)
- CCND2 (cyclin D2)
- CCP110 (centriolar coiled-coil protein 110)
- CD33 (CD33 molecule)
- CD84 (CD84 molecule)
- CDK10 (cyclin dependent kinase 10)
- CNOT6 (CCR4-NOT transcription complex subunit 6)
- CRIPT (CXXC repeat containing interactor of PDZ3 domain)
- CRISP3 (cysteine rich secretory protein 3)
- CRK (CRK proto-oncogene, adaptor protein)
- CTNNA1 (catenin alpha 1)
- DKFZP434A062 (uncharacterized LOC26102)
- DNAJB1 (DnaJ heat shock protein family (Hsp40) member B1)
- DSN1 (DSN1 component of MIS12 kinetochore complex)
- EAF2 (ELL associated factor 2)
- ECEL1 (endothelin converting enzyme like 1)
- ERLIN1 (ER lipid raft associated 1)
- GNAI3 (G protein subunit alpha i3)
- GOLGA2 (golgin A2)
- GZMK (granzyme K)
- IGF2R (insulin like growth factor 2 receptor)
- IGFBP1 (insulin like growth factor binding protein 1)
- IL16 (interleukin 16)
- ITGB4 (integrin subunit beta 4)
- MAP2K2 (mitogen-activated protein kinase kinase 2)
- MEIS3P1 (Meis homeobox 3 pseudogene 1)
- MVB12B (multivesicular body subunit 12B)
- NALF2 (NALCN channel auxiliary factor 2)
- NBR1 (NBR1 autophagy cargo receptor)
- NCR3 (natural cytotoxicity triggering receptor 3)
- NPAS2 (neuronal PAS domain protein 2)
- ODR4 (odr-4 GPCR localization factor homolog)
- P4HA2 (prolyl 4-hydroxylase subunit alpha 2)
- PRPF4 (pre-mRNA splicing tri-snRNP complex factor PRPF4)
- PTPRJ (protein tyrosine phosphatase receptor type J)
- QPCT (glutaminyl-peptide cyclotransferase)
- RPAP1 (RNA polymerase II associated protein 1)
- RPL39L (ribosomal protein L39 like)
- TAF6 (TATA-box binding protein associated factor 6)
- TAPBPL (TAP binding protein like)
- TBC1D31 (TBC1 domain family member 31)
